Organism: Homo sapiens
Source: Enrichr library RNAseq Automatic GEO Signatures Human
Set type: genes differentially expressed between conditions of a GEO RNA-seq study

Up-regulated or higher (250):
ABC14-864958H18.2, AC004980.9, AC009299.4, AC010091.1, AC024560.3, AC079355.1, ACOT11, ACSM2A, ADAM18, ADCY2, AKR1B15, AL023806.1, AL596220.1, ANKRD26P3, ANXA13, AOX2P, APOL4, ARHGAP28, ASB4, ASPA, ASPN, ATP10B, B3GAT1, B4GALNT2, BMS1P22,
BTBD8, C12orf60, C15orf40, C4BPB, CACNA1A, CACNB4, CAPS2, CCDC122, CCDC125, CCDC144A, CCDC169, CCDC30, CCDC80, CCDC83, CDC27P1, CDK4P1, CFAP69, CGB2, CHEK2P2, CHIAP2, CHP2, CLN5, CMSS1, CNTNAP3B, CPN2,
CREG2, CSMD3, CSPG4P12, CT476828.20, CT476828.21, CT476828.5, CTCFL, CTD-2311M21.2, CTD-2554C21.2, CTXND1, CYB5R5, CYP3A5, CYP4F35P, DACH2, DCDC1, DEUP1, DHRS1, DHX9P1, DRP2, DSC3, DUX4L17, DUX4L18, DUX4L19, DUX4L25, DUX4L26,
DUX4L4, DYNAP, EFHC1, EIF5AL1, ELOA3P, EMP2, EPPIN, ERVW-1, FAM111B, FAM201B, FAM47E, FAM90A11, FBLN1, FBXL2, FBXO15, FGF13, FGL1, FOXD4L5, GABRA4, GADL1, GALR1, GLDN, GNRHR2, GOLGA2P5, GPR62,
GPRC6A, GSTO2, GTF2IP13, GVINP2, HACD3, HEMK2, HNF4G, HNRNPA1P54, HRC, HSD17B2, HTRA4, IGFL4, IGHVII-30-43, IGSF5, IL1RAP, IL36R, IL9RP2, INSL4, INTU, IRAK1BP1, ITPRID1, KCNB1, KCNC4, KCNV1, KIAA2012,
KYNU, LAMA5, LHFPL5, MGST1, MNX1, MRPS5, MTAP, MTND3P22, MTRFR, MUC21, MUC5B, MYORG, NDUFA9, NECTIN4-AS1, NEGR1, NEU4, NOPCHAP1, NOS2P3, NPB, NPM1P14, NPM1P17, NRCAM, NRG4, NTRK3, NXNL2,
OACYLP, OBSCN, PADI3, PCDHA4, PGBD2, PLEKHG4B, PRL, PRR27, PRSS51, PRSS56, PTPN3, PTPRVP, RAC1P2, RAD21L1, RASEF, REXO1L1P, RGMA, RGS8, ROCK1P1, ROS1, RP11-10O17.1, RP11-124L9.2, RP11-126O22.1, RP11-162A12.3, RP11-192H23.4,
RP11-252I13.1, RP11-2C24.9, RP11-307A17.2, RP11-308D16.2, RP11-321E2.2, RP11-331G2.6, RP11-368M16.3, RP11-432M8.5, RP11-51L5.5, RP11-574E24.3, RP11-574M7.1, RP11-651J20.1, RP11-700P18.1, RP11-815J4.6, RP11-822E23.6, RP11-894J14.5, RP11-958N24.2, RP13-565O16.2, RPL3L, RPS6KA6, RPS6KL1, RSU1P2, SERPINA10, SFT2D3, SHC4,
SLC22A25, SLC27A5, SLC2A5, SLC30A8, SLC35E3, SLC44A4, SMIM43, SPATA6L, SPTLC3, SRGAP1, SSPOP, SSX6P, STK33, TBC1D27P, TBC1D3P4, TCAF2, TDO2, TDRD5, TECRL, TEX35, THUMPD3P1, TIGD1, TMC2, TMEM179, TMEM213,
TNFRSF19, TNPO1P2, TOGARAM2, TOX3, TPD52L1, TREML2, TSKU, TTC34, TTC39DP, UNC80, VGLL3, WDR72, WFDC12, WTIP, ZBED1P1, ZC3H11D, ZNF26, ZNF37A, ZNF37BP, ZNF429, ZNF445, ZNF471, ZNF519, ZNF670-ZNF695, ZP3RP

Down-regulated or lower (250):
ABLIM3, AC010970.2, AC013264.1, ACTG1, ACTN1, ACTR2, ACTR3, ADD3, AHNAK, AL109923.1, AL513412.1, AMD1, ANKRD28, ANO6, AP1S2, APP, ARL6IP1, ARPC1B, ARPC4, ARPP19, ATP5PD, AZIN1, BIRC6, BNIP3L, C6orf62,
CA2, CALM1, CAP1, CAPZA1, CAVIN2, CCNI, CD226, CD37, CDC14B, CDC42SE2, CGGBP1, CLIC4, CLTC, CLU, CNST, CORO1A, CSDE1, CSNK1G3, CTC-435M10.3, CTD-2021K4.1, CTTN, CXCL5, DCAF12, DCP2, DDX3X,
DDX5, DHRS4L2, DIAPH1, DYRK1A, EEF1A1, EEF1G, EEF2, EFCAB13, EGF, EIF1, EIF2S3, EIF4G2, ELOVL7, ENDOD1, EPB41, EPS15, ETFA, EYA3, F13A1, FAM120A, FBXO7, FECH, FERMT3, FLNA, FOXO3,
FTH1, GABARAPL2, GDI2, GGTA1P, GNA13, GNB1, GRAP2, GSPT1, GUCY1B1, H2AC6, H3P6, HINT3, HIPK3, HLA-A, HLA-DRA, HLA-E, HNRNPC, HNRNPK, HSP90AA1, HSPA8, ITGA2B, ITGB3, IVNS1ABP, JAK1, JAM3,
KMT2C, LAMTOR1, LAPTM5, LCMT2, LCP1, LEPROT, LGALSL, LRBA, LRRC8D, LTBP1, MAN2A1, MAP3K5, MAPK9, MAPKAPK2, MAPRE1, MARCHF6, MARCHF8, MARF1, MBNL3, MBOAT2, MCL1, MCU, MED13, MFAP3L, MFN2,
MFSD1, MKRN1, MMD, MOB1A, MOB1B, MTPN, MTURN, MXD1, MYH9, MYL12B, MYL6, NACA, NAP1L1, NCOA2, NEK7, NPTN, NRSN1, NT5C3A, NUCKS1, PCBP2, PCGF5, PDE5A, PGRMC1, PIP4K2A, PJA2,
PLCG2, PLEK, PLLP, PPBP, PPP1CB, PPP3R1, PRDX6, PRKAR1A, PRKAR2B, PRUNE1, PSAP, PTBP3, PTGES3, PTPRJ, RAB11A, RAB4A, RAB6A, RASA3, RBM39, RHBDD1, RHOA, RIOK3, RIT1, RNF11, RPL10A,
RPL23A, RPL39, RPL4, RPL41, RPLP0, RPLP1, RPS12, RPS13, RPS3, RPS3A, RTN3, RTN4, S100A4, SAT1, SDCBP, SELP, SEPTIN11, SEPTIN2, SERPINB1, SESN3, SET, SHOC2, SKP1, SLC25A37, SLC2A3,
SLC40A1, SLC44A2, SNAP23, SNCA, SNN, SNX3, SPARC, SPPL3, SRP9, SRSF6, STK17B, STOM, STON2, STRADB, STXBP2, TAGLN2, TBCEL, TBL1XR1, TC2N, TENT5C, THBS1, TLE5, TLN1, TNFSF4, TRAK2,
TRIM58, TSC22D3, TSPAN33, TUBB, TXNIP, UBAC2, UBC, UBE2E3, UBE2H, UBQLN1, UCP2, UHMK1, UIMC1, UTRN, VAMP3, VAMP7, VCL, WDR1, XPO7, YOD1, YWHAB, YWHAH, YWHAZ, ZNF185, ZNF75A

Gene list: Osteoporosis Characterized Altered Exosomal GSE152293 1
Study: GSE152293
